Organism: Homo sapiens
Source: Harmonizome dataset LINCS L1000 CMAP CRISPR Knockout Consensus Signatures
Set type: gene perturbation
Association: gene-gene associations by differential expression of gene A following perturbation of gene B
Measurement: gene expression by L1000 assay

Increased expression (250):
SIRT3, IGFBP5, PTK2, CXCL14, FGFR1, MT1E, COL5A2, CEACAM5, LSM5, PHLDA1, LRRC17, LGALS3BP, CXCL12, SERPINB9, TSPAN7, FSTL1, LYZ, MT1H, SERPINA1, GOLM1, IL32, DPYSL3, LOXL2, UCHL1, MT1HL1,
PIP5K1B, MT1X, DNAJA3, MT2A, TRIM22, LAGE3, LMO2, LGALS1, ARMCX2, FEZ1, TIMM22, SFRP1, CDC20, MT1G, MBD1, TUBB2B, HSDL2, G0S2, AKR7A2, SEMA5A, EPHB2, SPOCK1, NES, MYBL1, ZBTB20,
MSX1, ASPN, ATP10B, MXRA7, SOBP, CD93, MXRA8, NAT1, RNF144A, TCF7, JMJD6, SORD, GALNT10, ERLIN2, PCYOX1L, NID1, ID1, NBL1, IL2RG, PDGFD, PLIN2, GAS1, CRABP1, RARRES2, GRK5,
TMEM204, VEGFA, IKBKE, SPARC, MT1F, CDKN2C, ALB, GPRASP1, PRPF4, STK39, TFF3, ARID4A, PLS3, OAS1, PLPBP, COX7A1, LGALS13, ANK2, SELL, KLF10, PPP1R3C, SRPX, TTC39A, PCOLCE, JCHAIN,
LRP4, SERPINE2, XPO7, SYBU, PIP4K2B, TGFBI, ZCCHC24, MRC2, CBR4, UBB, CEACAM7, ECM1, PACSIN2, MFAP4, HLA-B, ZNF160, ACAT2, STK17A, AKR7A3, MSANTD2, ADAM19, MYL1, ACTA2, CRYBG1, CEP170,
IL17RB, C14orf132, BANK1, DKK1, TGFB1I1, BDH2, CHKB, STEAP3, SMS, FBXW2, DCHS1, PSMB8, HBB, FABP1, CD247, SALL2, CD3D, PRDX2, THBS4, FABP5, CAV1, MYH10, BIRC3, OCRL, ACTA1,
ATP8B1, KRCC1, AFP, SORL1, NUP93, ZDHHC6, TPM2, ISCU, MAOB, SLC2A4RG, SCUBE2, ZEB1, MTMR11, AGT, NRN1, LY75, SLC4A1, LHFPL6, PLIN3, TMSB15A, PDGFC, COQ9, RUFY2, IGFBP3, ACSL5,
PRKAR1A, NPY, GALNT6, ITK, FBLN1, TNS1, DLK1, ZMAT3, ATF5, GPA33, HELLS, TNFSF13B, GREM1, CYP1A1, ARMCX1, ENPP1, CCL5, OGFOD1, TMC5, HLA-F-AS1, ATP1A2, PPBP, COX15, MARCKSL1, MX1,
HAUS2, NUDT4, FLT3, MAGED1, CNN3, SFRP4, SLC2A1, TRIM14, CD74, SIX1, TNNI2, SH2B3, L1TD1, SLC26A2, GDF15, CD96, CDK14, FOXO1, AXL, UBR7, LRP1, ZNF318, GIMAP4, ANXA6, PIP,
TNNC2, IGF1, GSPT2, LRRC15, AMPD3, ITGA10, ACACB, SLC35A3, TUBB6, BIRC2, OLFM4, NAP1L1, XYLT1, SYT11, CEMIP, CPOX, SUCLG2, TRIB2, COL6A1, ANO10, HLA-F, SLC16A1, MDK, COPZ1, MKNK2

Decreased expression (248):
MAP7, TACSTD2, KRT19, PERP, KRT7, DSP, AQP3, AMDHD2, SLPI, TPD52L1, KLK5, GAPDH, KRAS, KRT14, KRT5, EMX2, SOSTDC1, PPL, NEAT1, KRT6A, PUF60, KRT17, CD40, GPNMB, GRIA2,
ME1, H1-2, MPC2, VSIG4, EMP1, CLDN7, PON3, FOXC1, KRT15, KLF5, STK26, FOLR1, KRT8, SST, MAGEA3, KRT6B, C1QB, GLOD4, UGT2B28, TPSAB1, CXADR, C1QA, KRT16, CD59, MYO6,
SFN, ADAMTS1, SLC38A1, S100A2, L1CAM, CD163, HEBP2, EPCAM, QPCT, PMP22, F2RL1, MBL2, S100A8, SERPINB5, MFHAS1, RIPK4, CLEC2B, ATF3, SPINT2, YBX3, BAD, SFTPB, MAOA, CLDN1, HSPA6,
CD14, RNASE1, KLK7, S100P, TRIM29, APMAP, ETNK1, LRRC1, CYBA, C21orf91, NRCAM, FOXG1, CTSZ, ESRP1, PLAAT1, HP, SPAG6, ALDH3A2, MAFB, H2AC8, FUT9, ANGPT1, EFNA1, ARHGAP29, STX3,
MMP7, SGK1, ADAM28, NELL1, GJA1, SLCO4C1, MYO5A, GALNT3, SINHCAF, VAMP8, TM4SF20, ID4, LOC105375355, VCAM1, SNAI2, GADD45A, ZNF395, TNFAIP2, ATP5MF, KHDRBS3, HPGD, MAPK6, BHLHE41, CBX6, TMEM176B,
ANKRD12, SLC38A2, ZNF165, KRT23, CD2AP, CTSV, EREG, AHR, MAP9, EPHB6, KDM5A, CDH3, LTF, RND3, CLEC10A, BRD2, GPX3, EDN1, WASL, GRB14, THAP12, KRT13, RPS6KB1, CARMIL1, DUSP2,
GPR88, KLK10, YPEL5, GPD2, SOX17, JUP, MYO1B, DDX11, HOPX, SLC1A3, CYP24A1, MLF1, CHIC2, TFAM, BIK, OTUB1, ALDH3B2, RAB25, SLC27A6, RIMS2, BBOX1, SELENOT, MS4A4A, ODC1, FOSB,
TGM2, MUC16, CSTA, ENPP2, TFPI, PAGE1, CCL18, LMBRD1, MS4A6A, BANF1, AGAP1, TNNT1, LRP12, UQCRFS1, PHACTR2, MGAM, SLIT2, TLN1, SERPING1, BPNT2, DHCR24, WWC1, MAPKAPK5, H2BC12, AFF4,
CSF2RA, PDZK1, LSR, LY6E, BRD4, FOXE1, PTPRM, ST18, SF3B2, FGFR3, SPON1, SPRR1B, PIAS2, CORO1C, MBD2, LTBR, TMEM47, CEBPG, MARCHF6, TRMT112, KIF5B, ITGB4, NEU1, PAK1, OGFRL1,
MREG, HPGDS, SLC25A14, DPY19L2P2, ENC1, SLC34A2, PLCB1, PLSCR1, DUSP5, PFKP, TJP1, MNS1, TDO2, TEX30, TP63, GSTA1, EPHA4, FDX1, UBE3C, MCM2, CYB5A, NAPG, STMN2

Gene set: TNFRSF25
tumor necrosis factor receptor superfamily, member 25. The protein encoded by this gene is a member of the TNF-receptor superfamily. This receptor is expressed preferentially in the tissues enriched in lymphocytes, and it may play a role in regulating lymphocyte homeostasis. This receptor has been shown to stimulate NF-kappa B activity and regulate cell apoptosis. The signal transduction of this receptor is mediated by various death domain containing adaptor proteins. Knockout studies in mice suggested the role of this gene in the removal of self-reactive T cells in the thymus. Multiple alternatively spliced transcript variants of this gene encoding distinct isoforms have been reported, most of which are potentially secreted molecules. The alternative splicing of this gene in B and T cells encounters a programmed change upon T-cell activation, which predominantly produces full-length, membrane bound isoforms, and is thought to be involved in controlling lymphocyte proliferation induced by T-cell activation. [provided by RefSeq, Jul 2008] (NCBI Entrez Gene Database, 8718)
Link: https://ncbi.nlm.nih.gov/gene/8718
